Gene set: CRCGN015_MCF10A.TP53.M_24H:K18
Species: Homo sapiens
Database: Harmonizome dataset Carcinogenome Chemical Perturbation Carcinogenicity Signatures
Description: isobutyraldehyde 11.31 um perturbation at 24 h in MCF10A.TP53.M (Carcinogenome)
Set type: small molecule perturbation
Association: gene-small molecule perturbation associations by differential expression of gene following small molecule perturbation
Measurement: gene expression by L1000 assay

Increased expression (49):
- ABHD4 (abhydrolase domain containing 4, N-acyl phospholipase B)
- LAGE3 (L antigen family member 3)
- ZNF586 (zinc finger protein 586)
- ZNF134 (zinc finger protein 134)
- HLA-DRA (major histocompatibility complex, class II, DR alpha)
- HBA1 (hemoglobin subunit alpha 1)
- KLHL9 (kelch like family member 9)
- ABL1 (ABL proto-oncogene 1, non-receptor tyrosine kinase)
- HLA-DRB1 (major histocompatibility complex, class II, DR beta 1)
- ZNF551 (zinc finger protein 551)
- ZNF211 (zinc finger protein 211)
- TBXA2R (thromboxane A2 receptor)
- PHKA1 (phosphorylase kinase regulatory subunit alpha 1)
- DENND2D (DENN domain containing 2D)
- TIAM1 (TIAM Rac1 associated GEF 1)
- ZNF419 (zinc finger protein 419)
- GARRE1 (granule associated Rac and RHOG effector 1)
- ZNF587 (zinc finger protein 587)
- ZNF329 (zinc finger protein 329)
- NPHS1 (NPHS1 adhesion molecule, nephrin)
- PPP1R13B (protein phosphatase 1 regulatory subunit 13B)
- TMEM204 (transmembrane protein 204)
- EBLN2 (endogenous Bornavirus like nucleoprotein 2)
- FAM3A (FAM3 metabolism regulating signaling molecule A)
- ZNF304 (zinc finger protein 304)
- ZIM3 (zinc finger imprinted 3)
- BCL9 (BCL9 transcription coactivator)
- PELI2 (pellino E3 ubiquitin protein ligase family member 2)
- MTX1 (metaxin 1)
- YTHDF1 (YTH N6-methyladenosine RNA binding protein F1)
- VBP1 (VHL binding protein 1)
- GUCY1A2 (guanylate cyclase 1 soluble subunit alpha 2)
- EVL (Enah/Vasp-like)
- FUT1 (fucosyltransferase 1 (H blood group))
- TIMM17B (translocase of inner mitochondrial membrane 17B)
- ZNF606 (zinc finger protein 606)
- PTH1R (parathyroid hormone 1 receptor)
- APOO (apolipoprotein O)
- CRABP2 (cellular retinoic acid binding protein 2)
- EPHX1 (epoxide hydrolase 1)
- ZNF446 (zinc finger protein 446)
- ZNF268 (zinc finger protein 268)
- TLCD3A (TLC domain containing 3A)
- PCDH12 (protocadherin 12)
- ZNF544 (zinc finger protein 544)
- ZSCAN18 (zinc finger and SCAN domain containing 18)
- BPHL (biphenyl hydrolase like)
- GSTT2B (glutathione S-transferase theta 2B)
- CD5L (CD5 molecule like)

Decreased expression (23):
- TRAPPC3 (trafficking protein particle complex subunit 3)
- HSPA8 (heat shock protein family A (Hsp70) member 8)
- CHMP4B (charged multivesicular body protein 4B)
- ANXA2 (annexin A2)
- CAB39 (calcium binding protein 39)
- HSPA1A (heat shock protein family A (Hsp70) member 1A)
- PSRC1 (proline and serine rich coiled-coil 1)
- BID (BH3 interacting domain death agonist)
- PPIC (peptidylprolyl isomerase C)
- MRPS15 (mitochondrial ribosomal protein S15)
- MAPKAPK3 (MAPK activated protein kinase 3)
- AGO1 (argonaute RISC component 1)
- RTN3 (reticulon 3)
- EIF3L (eukaryotic translation initiation factor 3 subunit L)
- CD81 (CD81 molecule)
- SYNE3 (spectrin repeat containing nuclear envelope family member 3)
- BASP1 (brain abundant membrane attached signal protein 1)
- NACC2 (NACC family member 2)
- DIABLO (diablo IAP-binding mitochondrial protein)
- EEF2 (eukaryotic translation elongation factor 2)
- NGRN (neugrin, neurite outgrowth associated)
- GNL2 (G protein nucleolar 2)
- HDAC4 (histone deacetylase 4)
